# CA-44-LT45_10uM

Organism: Homo sapiens
Source: Harmonizome dataset NIBR DRUG-seq U2OS MoA Box Gene Expression Profiles
Set type: drug perturbation
Association: gene-drug perturbation associations by differential expression of gene following drug perturbation
Measurement: gene expression by RNA-seq

Dose=10uM, 4-(3,4-Dichlorophenyl)-5-(4-pyridinyl)-2-thiazolamine, Adenosine A2B Antagonists;p38 MAPK Inhibitors;Adenosine A1 Antagonists;Phosphodiesterase IV Inhibitors;Adenosine A3 Antagonists targeting ADORA1, ADORA2B, ADORA3, PDE2A, MAPK13 (Novartis, 5282339)

Increased expression (12):
SCNN1A SERPINE1 DAD1 MYL2 MT2A SPCS1 RPS18 PER1 MYL6 PHACTR3 RNF138 GADD45B

Decreased expression (4):
KRT17, S100A2, MAF, IL32

Link: https://pubchem.ncbi.nlm.nih.gov/compound/5282339
